Experiment: MYC KD HUMAN GSE5823 CREEDSID GENE 136 DOWN
Species: Homo sapiens
Database: ChEA3 benchmark signatures
Content: genes that go down after a single transcription factor is knocked out, knocked down or overexpressed (GEO study)

Genes (288):
ACP5, ADAM5, ADAMTSL2, ADCK1, ADCK2, ADO, ALAS2, AMPD1, ANAPC15, ANKRD1, ANKRD10, AP3S2, ARHGAP31, ARID4A, ARNT, ASCL3, ASPN, ATAD3B, ATP5PO, ATP6AP1, AZGP1P1, BCL2L11, BEND3, C8A, CA1,
CA4, CALM2, CARD8, CASKIN2, CATR1, CCDC126, CCDC3, CCND1, CCNT2-AS1, CD81, CDC20B, CDRT4, CELA2A, CES1, CFAP210, CFAP45, CGREF1, CHST1, CLC, CMKLR1, CNGB3, CNTNAP3, COMMD9, COQ10A, COQ8A,
CPA4, CRELD2, CT62, CXXC1P1, DBIL5P2, DDRGK1, DERL1, DNAJC16, DOCK7, EBF2, EFNB2, EID3, EMX1, ENDOG, ENOPH1, ENTHD1, EPC2, ERCC6L2, ERO1A, F2RL2, FAM149A, FAM186B, FAM222A-AS1, FAM223A, FAM78A,
FAM89B, FAT3, FDPSP2, FGF14-AS2, FMO9P, FOXD2-AS1, FOXO3, FXR2, GAPDHS, GAPVD1, GDPD5, GJA4, GLYATL2, GMCL2, GNG12, GPR4, GTF2H3, GUCY1A2, GUSBP4, H2AC16, H2BC14, H2BC4, HCK, HDAC10, HLA-DOA,
HSD17B6, HSFX2, HSPB8, IAH1, IFI27L2, IFNB1, IFT81, IL13, IL2RA, ISLR2, JPT2, KCNN1, KIF14, KIF2C, LARS2, LEFTY2, LIMA1, LINC00326, LINC00471, LINC00474, LINC01512, LRAT, LRP6, LRRC46, LSG1,
LUM, MAP4, MCM3, MED30, MGAT4C, MIOX, MMP23B, MMP24OS, MMP27, MND1, MORC2, MRE11, MRPS6, MSI2, MTMR12, MUCL1, MYADM, MYBBP1A, MYL6B, NAA10, NAA15, NACA2, NAT14, NAT8B, NBPF12,
NDUFA8, NEFM, NEIL3, NEU1, NNT-AS1, NOD1, NOG, NOSIP, NPY1R, NPY5R, NR1I3, NT5C3B, NUDT9P1, OLFML3, OR14J1, OR51B5, OR51I2, OR5I1, PABPC1L, PADI2, PCDHB11, PCDHB14, PCDHB2, PER2, PHACTR2,
PIGC, PLG, POLL, POLR3GL, POMP, PPP2R3B, PRKG1, PRODH, PROS1, PRR3, PRRC2C, PRSS50, R3HDM1, RAB11A, RAB11FIP4, RAB27A, RAB28, RAB30-DT, RBAK, RBX1, RCC2, RILP, RNF152, RNF31, RPL28,
RPL41, RPS4XP6, RPS6KL1, RPSA, RTN4RL1, S100A3, S100A4, SAA2, SCAMP2, SCN3B, SCP2, SERINC1, SGCA, SGCE, SH3RF3, SHPK, SIL1, SKA1, SKIL, SLC12A5, SLC18A2, SLC29A3, SLC30A1, SLC30A2, SLC30A3,
SLC35E3, SLC6A20, SLC7A6OS, SMARCA2, SMIM5, SORBS3, SPATA2L, SPTBN5, STAT5A, STK17A, STK33, STK38, SUPV3L1, SURF2, SYNE4, SYNJ2BP, SYT3, TAF1, TBC1D16, TBC1D23, TBX5-AS1, TCF20, TENM2, TENT2, TENT5C,
TFF2, THPO, TLNRD1, TLX3, TM7SF3, TMEM100, TMEM150A, TMEM161A, TMEM260, TMEM263, TMPRSS11B, TMT1A, TNMD, TRBV24-1, TRMT112, TSHZ1, TXNDC2, UBQLN1, UNC50, UROS, USP27X, UTP3, VAC14, VNN2, WASF3,
WDR18, WFDC21P, WNK4, WWC2-AS2, YJEFN3, ZBTB34, ZFP91, ZNF117, ZNF362, ZNF365, ZNF385B, ZNF581, ZNF780B
